Organism: Homo sapiens
Source: Harmonizome dataset Carcinogenome Chemical Perturbation Carcinogenicity Signatures
Set type: small molecule perturbation
Association: gene-small molecule perturbation associations by differential expression of gene following small molecule perturbation
Measurement: gene expression by L1000 assay

Increased expression (19):
- ABCC5 (ATP binding cassette subfamily C member 5)
- INPP4B (inositol polyphosphate-4-phosphatase type II B)
- JADE2 (jade family PHD finger 2)
- MAMLD1 (mastermind like domain containing 1)
- E2F2 (E2F transcription factor 2)
- STAP2 (signal transducing adaptor family member 2)
- NOSIP (nitric oxide synthase interacting protein)
- BPHL (biphenyl hydrolase like)
- PEX11A (peroxisomal biogenesis factor 11 alpha)
- TIAM1 (TIAM Rac1 associated GEF 1)
- SMIM40 (small integral membrane protein 40)
- TREM1 (triggering receptor expressed on myeloid cells 1)
- EVL (Enah/Vasp-like)
- CHN1 (chimerin 1)
- MAP7 (microtubule associated protein 7)
- RXYLT1 (ribitol xylosyltransferase 1)
- LPAR2 (lysophosphatidic acid receptor 2)
- MCM3 (minichromosome maintenance complex component 3)
- SOCS2 (suppressor of cytokine signaling 2)

Decreased expression (16):
TRIB3 LDHD TM9SF3 DNAJA3 HERPUD1 TOR1A KDM3A RHEB DNM1L CDC20 CASP7 HYOU1 SLC7A5 PLEKHJ1 ICAM3 ADI1

Gene list: CRCGN014_HEPG2_24H:E21
1-phenyl-2-thiourea 40.6 um perturbation at 24 h in HEPG2 (Carcinogenome)
